Organism: Homo sapiens
Source: Harmonizome dataset LINCS L1000 CMAP Signatures of Differentially Expressed Genes for Small Molecules
Set type: small molecule perturbation
Association: gene-small molecule associations by differential expression of gene following small molecule perturbation
Measurement: gene expression by L1000 assay

Increased expression (13):
- 1060P11.3
- ARL4C (ARF like GTPase 4C)
- CFD (complement factor D)
- DKK3 (dickkopf Wnt signaling pathway inhibitor 3)
- GSDMB (gasdermin B)
- LAMP3 (lysosome associated membrane protein 3)
- LIMCH1 (LIM and calponin homology domains 1)
- MKNK1 (MAPK interacting serine/threonine kinase 1)
- SFTPB (surfactant protein B)
- SLC38A1 (solute carrier family 38 member 1)
- SLC6A8 (solute carrier family 6 member 8)
- SRGN (serglycin)
- TMEM158 (transmembrane protein 158)

Decreased expression (16):
ABL1, ALCAM, CDCA4, CNPY3, CXCL8, CYP1B1, GPX3, IQGAP2, KYNU, LAMP5, LXN, MRPS2, PJA2, SELL, SERPINB2, UGCG

Gene set: BRD-A26334849_-666_MCF7_6.0_h_10.0_um
